Gene list: Metastatic hnscc statistically showing lists, PMC4709939 (Table2)
Species: Homo sapiens
Database: Enrichr library Table Mining of CRISPR Studies
Study: PMC4709939
Set type: hits from tables of published CRISPR screens

Genes (25):
- ADGRL2 (adhesion G protein-coupled receptor L2)
- AJAP1 (adherens junctions associated protein 1)
- CALB1 (calbindin 1)
- CCL2 (C-C motif chemokine ligand 2)
- CEP15 (centrosomal protein 15)
- CSF3 (colony stimulating factor 3)
- DMRTA2 (DMRT like family A2)
- GDA (guanine deaminase)
- INHBA (inhibin subunit beta A)
- KRT19 (keratin 19)
- KRT19P2 (keratin 19 pseudogene 2)
- LYPD1 (LY6/PLAUR domain containing 1)
- MAGEA2B (MAGE family member A2B)
- MAGEA6 (MAGE family member A6)
- MGST1 (microsomal glutathione S-transferase 1)
- PLBD1 (phospholipase B domain containing 1)
- PRSS2 (serine protease 2)
- PRSS3 (serine protease 3)
- PXDN (peroxidasin)
- RPL39L (ribosomal protein L39 like)
- SERPINA1 (serpin family A member 1)
- SMOC2 (SPARC related modular calcium binding 2)
- TMT1A (thiol methyltransferase 1A)
- VTCN1 (V-set domain containing T cell activation inhibitor 1)
- WFDC21P (WAP four-disulfide core domain 21, pseudogene)
